# CPC017 A549 6H-mometasone furoate-10.0

Organism: Homo sapiens
Source: Enrichr library LINCS L1000 Chem Pert
Set type: genes differentially expressed after treatment with a drug or compound
Resource: https://clue.io/

Up-regulated or higher (101):
AAK1 ABCD3 ABHD2 ABI2 ACO2 ADH5 ADRA2A ADRA2B ADRB3 AMDHD2 ANP32A AP1M2 APOBEC3A APOBEC3B ARFIP1 ARHGAP33 ARID5B ASB4 ATF4 AURKA BCL6 BTBD2 BUB1 C11orf71 C14orf93
CACNG4 CACNG5 CCDC144A CCDC59 CCL18 CCNB2 CD44 CDC14A CDC14B CDC23 CFAP68 CLEC7A CTSE CYP1A2 CYTH1 DCAF6 DKFZP434A062 DNAH17 DNASE2 DNTTIP2 DRD1 EIF5A ELAVL4 ENPP1 EPS8L1
FBXL6 FBXO21 FMO2 GABRA6 GINS2 GIT2 GLP2R GM2A GNG5 GNRHR GYPA HAUS5 HBB HIRA HNRNPH2 HS3ST3A1 IGFBP1 IL16 INVS IRS1 KDM4C LAP3 LGI1 LINC00115 LPCAT4
NOP14-AS1 NOX1 NPAS1 NR4A3 NTRK2 OR10J1 PLEKHH3 PLS1 PRAMEF11 PRCP PWP1 RAP2A RETREG2 RNF34 RRN3 SLC5A6 SMYD3 SORBS3 STX1A TERF2IP TIPARP TRIM13 TRPM3 UBQLN2 ZNF451
ZWINT

Down-regulated or lower (78):
- AAGAB (alpha and gamma adaptin binding protein)
- ABCA5 (ATP binding cassette subfamily A member 5)
- ABCA6 (ATP binding cassette subfamily A member 6)
- ABCC6 (ATP binding cassette subfamily C member 6)
- AKT1 (AKT serine/threonine kinase 1)
- ALDOB (aldolase, fructose-bisphosphate B)
- API5 (apoptosis inhibitor 5)
- AQP1 (aquaporin 1 (Colton blood group))
- ASAP2 (ArfGAP with SH3 domain, ankyrin repeat and PH domain 2)
- ASIP (agouti signaling protein)
- ATAD2 (ATPase family AAA domain containing 2)
- ATP2A3 (ATPase sarcoplasmic/endoplasmic reticulum Ca2+ transporting 3)
- ATP2C1 (ATPase secretory pathway Ca2+ transporting 1)
- AURKA (aurora kinase A)
- BAHCC1 (BAH domain and coiled-coil containing 1)
- BHLHE40 (basic helix-loop-helix family member e40)
- CARMIL1 (capping protein regulator and myosin 1 linker 1)
- CD8B (CD8 subunit beta)
- CDC40 (cell division cycle 40)
- CDHR1 (cadherin related family member 1)
- CDK6 (cyclin dependent kinase 6)
- CDKN2D (cyclin dependent kinase inhibitor 2D)
- CLDN7 (claudin 7)
- CMAS (cytidine monophosphate N-acetylneuraminic acid synthetase)
- COL10A1 (collagen type X alpha 1 chain)
- DBH (dopamine beta-hydroxylase)
- DDX60 (DExD/H-box helicase 60)
- DOCK9 (dedicator of cytokinesis 9)
- EIF4E2 (eukaryotic translation initiation factor 4E family member 2)
- ERLIN1 (ER lipid raft associated 1)
- FAM149B1 (family with sequence similarity 149 member B1)
- FDFT1 (farnesyl-diphosphate farnesyltransferase 1)
- GM2A (ganglioside GM2 activator)
- GOLPH3 (golgi phosphoprotein 3)
- GPC4 (glypican 4)
- GPRASP3 (G protein-coupled receptor associated sorting protein family member 3)
- GYG2 (glycogenin 2)
- GYS1 (glycogen synthase 1)
- IL6ST (interleukin 6 cytokine family signal transducer)
- INF2 (inverted formin 2)
- ITGA2B (integrin subunit alpha 2b)
- IVD (isovaleryl-CoA dehydrogenase)
- JAG1 (jagged canonical Notch ligand 1)
- KCND3 (potassium voltage-gated channel subfamily D member 3)
- KCNJ12 (potassium inwardly rectifying channel subfamily J member 12)
- LAMC3 (laminin subunit gamma 3)
- LHCGR (luteinizing hormone/choriogonadotropin receptor)
- LMAN1 (lectin, mannose binding 1)
- LYRM1 (LYR motif containing 1)
- NPR2 (natriuretic peptide receptor 2)
- PGGT1B (protein geranylgeranyltransferase type I subunit beta)
- PODNL1 (podocan like 1)
- PPP2R5D (protein phosphatase 2 regulatory subunit B'delta)
- PROS1 (protein S)
- PRPF18 (pre-mRNA processing factor 18)
- PRR5 (proline rich 5)
- PTK2B (protein tyrosine kinase 2 beta)
- PYY (peptide YY)
- RAC2 (Rac family small GTPase 2)
- RHOV (ras homolog family member V)
- SH3BP5 (SH3 domain binding protein 5)
- SNHG20 (small nucleolar RNA host gene 20)
- SYK (spleen associated tyrosine kinase)
- TGFB1 (transforming growth factor beta 1)
- TLE6 (TLE family member 6, subcortical maternal complex member)
- ULK2 (unc-51 like autophagy activating kinase 2)
- XBP1 (X-box binding protein 1)
- XPNPEP2 (X-prolyl aminopeptidase 2)
- ZNF783 (zinc finger protein 783)
- ZNF787 (zinc finger protein 787)
- ZNF79 (zinc finger protein 79)
- ZNHIT2 (zinc finger HIT-type containing 2)
- ZNHIT3 (zinc finger HIT-type containing 3)
- ZNHIT6 (zinc finger HIT-type containing 6)
- ZSCAN12 (zinc finger and SCAN domain containing 12)
- ZSCAN16 (zinc finger and SCAN domain containing 16)
- ZYX (zyxin)
- ZZEF1 (zinc finger ZZ-type and EF-hand domain containing 1)
